CPC013 MCF7 6H-BRD-K27630390-10.0
Homo sapiens, Enrichr library LINCS L1000 Chem Pert

Set type: genes differentially expressed after treatment with a drug or compound
Resource: https://clue.io/

Up-regulated or higher (42):
- ABI2 (abl interactor 2)
- ADH5 (alcohol dehydrogenase 5 (class III), chi polypeptide)
- BATF (basic leucine zipper ATF-like transcription factor)
- C10orf95 (chromosome 10 open reading frame 95)
- CACYBP (calcyclin binding protein)
- CAPG (capping actin protein, gelsolin like)
- CASC3 (CASC3 exon junction complex subunit)
- CBFA2T2 (CBFA2/RUNX1 partner transcriptional co-repressor 2)
- CCND2 (cyclin D2)
- CDC20 (cell division cycle 20)
- CLCNKB (chloride voltage-gated channel Kb)
- CLPX (caseinolytic mitochondrial matrix peptidase chaperone subunit X)
- CR2 (complement C3d receptor 2)
- DICER1 (dicer 1, ribonuclease III)
- DSG2 (desmoglein 2)
- ENDOU (endonuclease, poly(U) specific)
- KIF5B (kinesin family member 5B)
- LAMB4 (laminin subunit beta 4)
- LSM14A (LSM14A mRNA processing body assembly factor)
- NAXD (NAD(P)HX dehydratase)
- NOTCH1 (notch receptor 1)
- OPRM1 (opioid receptor mu 1)
- POLR1HASP (POLR1H antisense, pseudogene)
- PPP2R5D (protein phosphatase 2 regulatory subunit B'delta)
- RBM6 (RNA binding motif protein 6)
- SLC26A1 (solute carrier family 26 member 1)
- TMT1A (thiol methyltransferase 1A)
- ZNF287 (zinc finger protein 287)
- ZNF783 (zinc finger protein 783)
- ZNF839 (zinc finger protein 839)
- ZNF84 (zinc finger protein 84)
- ZNF93 (zinc finger protein 93)
- ZNHIT1 (zinc finger HIT-type containing 1)
- ZNHIT2 (zinc finger HIT-type containing 2)
- ZNRF4 (zinc and ring finger 4)
- ZP2 (zona pellucida glycoprotein 2)
- ZPBP (zona pellucida binding protein)
- ZRSR2 (zinc finger CCCH-type, RNA binding motif and serine/arginine rich 2)
- ZSCAN12 (zinc finger and SCAN domain containing 12)
- ZSCAN16 (zinc finger and SCAN domain containing 16)
- ZYX (zyxin)
- ZZEF1 (zinc finger ZZ-type and EF-hand domain containing 1)

Down-regulated or lower (21):
- DBP (D-box binding PAR bZIP transcription factor)
- ELSPBP1 (epididymal sperm binding protein 1)
- CD84 (CD84 molecule)
- UBE3C (ubiquitin protein ligase E3C)
- L1CAM (L1 cell adhesion molecule)
- ALDOA (aldolase, fructose-bisphosphate A)
- CLEC16A (C-type lectin domain containing 16A)
- CFAP68 (cilia and flagella associated protein 68)
- EID1 (EP300 interacting inhibitor of differentiation 1)
- BDH2 (3-hydroxybutyrate dehydrogenase 2)
- CUL4B (cullin 4B)
- DDX47 (DEAD-box helicase 47)
- COL8A1 (collagen type VIII alpha 1 chain)
- FBXO5 (F-box protein 5)
- ALX3 (ALX homeobox 3)
- PSMD4 (proteasome 26S subunit ubiquitin receptor, non-ATPase 4)
- PWP1 (PWP1 homolog, endonuclein)
- ALDH9A1 (aldehyde dehydrogenase 9 family member A1)
- ABCC6 (ATP binding cassette subfamily C member 6)
- AHNAK (AHNAK nucleoprotein)
- CLEC1B (C-type lectin domain family 1 member B)
